# Esrrg Deficiency mouse GSE8199 sample 664

Organism: Mus musculus
Source: Enrichr library Gene Perturbations from GEO
Set type: genes differentially expressed after knockdown, knockout, mutation or overexpression of the named gene
Resource: http://www.ncbi.nlm.nih.gov/geo/

Up-regulated or higher (316):
Tubb2b, Fhl1, Col4a5, Mpc1, Fam81a, Rpl26, Cpe, Slain2, Sparc, Mt1, Gm5805, Rbbp7, Atp5pb, Erdr1x, Actg1, Tcl1b3, 1200015M12Rik, GM19558, Aldoa, Lamtor1, Tmem51, Atp5mk, Ndufb6, Dhrs7c, Actb,
Akr1a1, Ppp1cb, Ppp2r1a, Rps11, Gm6788, Uqcc6, Fth1, Rabac1, Cisd1, Morf4l2, B2m, Ran, Phyh, Ppp1r14c, GM19420, Rpl34, Ccng1, Pdlim3, Rps16-ps2, Fhl2, Clic4, Gja1, Ppp1r3c, Tomm20, Mrps18c,
Ndufa13, Zfp422, Cetn3, Npm1, Chchd10, Yars1, Rps4x, Bri3, Actn4, Klhl9, Lum, Rheb, Rpl35, Sorbs2, Inpp5a, Ndufc1, Mpc2, Ivns1abp, Serpinh1, Myadm, Ccni, Vdac3, Sem1, Vim, Rps6-ps2,
Ctnna1, Ciao2a, Uqcrb, Capza2, Cmpk1, Eef1b2, Ndrg4, Hopx, Psma3, Acot13, Parm1, Lgals1, Fsd2, Myoz2, Hmgb1, Slc16a3, Cox7a1, Cox17, Col5a2, Unc45b, Tsen34, S100a1, Blvrb, Rps27a, Gsn,
1200016E24RIK, Tmsb4x, Hnrnpa2b1, Nppa, Eif3e, Gng5, Fermt2, Atp5mj, Rnf145, Psmb2, Rpl31-ps12, Ndufb5, Rhoa, Bex1, Rpl22, Eef1a1, Psmd6, Morf4l1-ps1, Nutf2, Rsph3b, Mmp2, Hey2, Ppp1r1b, Rps28, Atp5po,
Igfbp5, Qrich1, Ndufa12, Lpl, Mff, Swi5, Fabp5, Crip1, Myl2, Gm11847, Clu, Rps29, Ptgfrn, E430024C06RIK, Rpl10, Rpl17-ps9, Eln, Eif4g2, Dync1i2, Col6a2, Mdh2, Rps12, Emp1, Rpl36a, Cox7a2,
Ndufb4c, Rps13, Mest, Lamtor3, Ppia, Sfr1, Tmsb10, Acta1, Ndufa1, GM20253, Cfl2, Il2, Nckap1, Cav1, Dcpp2, GM3601, Rps24, Tmx2, Calm1, Cnn3, Gm4076, Oat, Rpl36, Pkm, Polr2k,
Gyg1, Vbp1, Limd1, Col3a1, Rbbp4, Spr, Nfe2l1, Sgk1, Hspb7, Igf2, Ndufb11, Hnrnph2, Rpl13a, Pgam5, Ero1a, Pfn1, Rpl37rt, Gm13430, Gars1, Tuba1a, Cavin2, Rps3a1, Rps20, Rbpms2, Gng11,
Coxfa4, Ybx3, 3930401B19Rik, H1f0, Golm1, Tle5, Naa20, Lamp2, Cyb5a, Rdx, Rpl9, Cycs, Hspb6, Ywhae, Rbm20, Josd2, Gpc3, Myzap, Eif4a2, Mrpl30, Gm2223, Tceal8, E2f5, Fh1, S100a13,
Atp5mf, Rpl17-ps10, Snrpe, Grsf1, Tpi1, Hipk3, Tuba1b, Gm3150, Tceal9, Hacd1, Pgk1, Dpt, Dennd5a, Dynlrb1, Ndufa6, Cox20, Gm5526, Myh6, Tnnt2, Canx, Eng, 2210016H18Rik, Trdn, Actr3, Perp,
Rps2, Atp5f1b, Uqcr11, Anp32b, Gm6402, Apln, Svil, Acta2, Tecrl, Pabpc4, Dlat, Smpx, Eif2s3x, Pam, Myl7, Rab5a, Dstn, Cox5a, Pygb, Ckb, Col6a1, Mt2, Mxra8, Kpna2, Calu,
LOC100503721, Gm13363, Abcc9, Hspa8, Anapc13, Tmem165, Cbx3, Wasf2, Srl, Trim63, Matr3, Fkbp9, Prkaca, Tpt1, Dbi, Hspa5, Btg1, Mrpl39, Casq1, Gm19579, Hnrnpk, Mrpl34, Rhoq, Snta1, Septin7,
Gm12191, Uqcrc1, Got1, Atp5pd, Nme2, Itm2a, Tmem176b, Cdh2, Atp6ap1, Nmrk2, Ndufb10, Slc25a4, 3000002C10Rik, Naca, Myl1, Hmgn1

Down-regulated or lower (284):
6720475J19Rik, Aamp, Abhd14a, Acaa2, Aco2, Actc1, Actn2, Actr3b, Adh5, Adprhl1, Aifm1, Akip1, Alpk2, Alyref2, Ankrd1, Anp32a, Ap2s1, Apoo, Arpc1a, Atp5f1d, Atp5f1e, Atp5mc1, Atp5mc3, Atp5pf, Atp6v0e,
Aurkaip1, Bag1, Banf1, BC094435, Bcam, Bex3, Bex4, Bsg, Bud31, C1qbp, Calm2, Carns1, Casq2, Cav3, Ccn2, Ccna2, Ccnb2, Cct6a, Cd81, Cdc20, Cdc42bpb, Cdca8, Cdkn1c, Cfl1, Chchd2,
Chchd4, Chtf8, Cited1, Ckmt2, Cks1b, Cks2, Cntd1, Cops6, Cox5b, Cox6b1, Cox8a, Cox8b, Crtap, Cse1l, Csnk2b, Csrp3, Cuta, Cyba, Cyc1, Dctn2, Dctpp1, Dmac1, Dpysl3, Drg2, Dynll1,
Dynlt1a, Ech1, Eci1, Eef1a2, Eif3c, Eif3f, Elp5, Eno1b, Eno3, Ephx2, Erh, Etfa, Etfb, Fabp3, Fam98b, Fastk, Fat1, Fez2, Fig4, Fitm1, Fmc1, Fxyd1, Gatd3a, Gcdh, Glrx5,
Gm10221, Gm10268, Gm10335, Gm10709, Gm12508, Gm8225, Gpx1, Gpx3, Gpx4, Gpx7, Grpel1, Gsta4, Gstp1, H2ac23, H2az2, Hadh, Hba-a2, Hcfc1r1, Higd2a, Hint2, Hprt1, Hsp90ab1, Hspb1, Hspb2, Hspd1,
Ift20, Ift43, Iqschfp, Irx3, Jagn1, Lamp1, Lclat1, Ldhb, Lmcd1, Lmod2, Lmod3, LOC100044627, LOC100503055, LOC630855, Lonp1, Lxn, Map1lc3a, Mb, Mcm7, Mcrip2, Mcrs1, Med21, Mif, Mki67, Mlip,
Mov10l1, Mrpl23, Mrpl43, Mrps12, Mrps18a, Mrps21, Mrps26, Mtres1, Mybpc3, Myh7, Myl4, Myl9, Myom1, Ncbp2as2, Ndufb3, Ndufb7, Ndufb9, Ndufs1, Ndufs3, Ndufs6, Ndufs7, Ndufv1, Ndufv2, Ndufv3, Nedd8,
Nppb, Nr2f6, Ntn1, Oaz1, Oaz1-ps, Olfml2b, Pdcl3, Pdhb, Pebp1, Pgam2, Pgls, Phax, Phb1, Pln, Polr2b, Polr2c, Pomp, Ppib, Prpsap1, Psma4, Psmb3, Psmb5, Psmb6, Psmc3, Psmd4,
Psmd8, Psme1, Rabggtb, Rack1, Ranbp1, Rasl11b, Romo1, Rpl11, Rpl12, Rpl18, Rpl18a, Rpl23, Rpl27a, Rpl28, Rpl35a, Rpl36al, Rpl39-ps1, Rpl41, Rpl7a, Rplp0, Rplp1, Rplp2, Rps15, Rps15a, Rps17,
Rps18-ps6, Rps23, Rps26, Rps27rt, Rps3, Rps6-ps4, Rpsa, Rrad, Sap30, Sar1b, Sdhb, Sdhc, Sdhd, Selenoh, Selenok, Serf2, Sipa1l2, Sirt3, Slc25a11, Smyd2, Snhg6, Snrpb, Snrpg, Sptan1, Ss18l2,
Stbd1, Stmn1, Stub1, Sub1, Suclg1, Sumo2, Synpo2l, Tacc2, Tcap, Tcp1, Timm10, Timm13, Timm23, Tmem71, Tnfrsf12a, Tnni1, Tnni3, Tnnt1, Trim28, Tubb5, Tufm, Txn2, Ube2c, Ube2m, Ube2s,
Ufc1, Uqcrc2, Uqcrq, Vcp, Vdac2, Vps28, Wdr82, Ybx1, Yeats4

Study: GSE8199
